Set: CRCGN015_MCF10A.TP53.M_24H:C20
Species: Homo sapiens
Database: Harmonizome dataset Carcinogenome Chemical Perturbation Carcinogenicity Signatures
Description: mitoxantrone 3.33 um perturbation at 24 h in MCF10A.TP53.M (Carcinogenome)
Set type: small molecule perturbation
Association: gene-small molecule perturbation associations by differential expression of gene following small molecule perturbation
Measurement: gene expression by L1000 assay

Increased expression (1000):
CNRIP1 MCOLN1 DNAJB2 FOXO4 RBKS CCDC92 ALDOC PLA2G15 PMAIP1 ATF5 ATF3 ABHD4 GADD45B TERF2IP PAF1 PTGS2 PHKG2 STXBP2 ID2 HMOX1 ABCC5 RELB H2BC12 LGMN CCL3L3
TRIB1 CEBPA TICAM1 TRIM45 LILRB5 YIPF1 IGFBP3 UBR7 SKIC2 TSPYL2 ABCB6 CDPF1 PSMD2 APOL2 MTCH1 SLC25A4 SCAND1 MLLT11 FHL2 RNF25 YPEL1 CXADR LOC114841035 ARID5A DRAP1
LSR MAD2L1BP CCNA1 ZNF232 PHF1 P4HA2 PARD6A HSPA2 SAMD9 USP36 CSRNP2 SOX4 DHX58 SLC35B1 ATG2A FASTKD5 FUT5 MAP1LC3B CRELD2 TMEM59 USP11 PRAF2 IL23A FZD7 IP6K2
PCDHA10 EFNB1 TRNAU1AP CDKN2AIP OASL CD180 GDI1 CNPY4 BECN1 CRYBB1 OSER1 TIMP2 CAPN1 DDB2 JOSD1 MISP FKBP6 UBE2L6 DUSP14 FAM32A DOHH SULT1A2 CASP7 SPATA2L PGK2
CEMIP2 GAA ST6GALNAC2 TINF2 GLRX ZNF358 ARHGAP4 RHBDD3 BNIP3L PSMC3IP GATA2 DUSP8 KIAA1614 TJAP1 MIS12 HNRNPC PICK1 CDIPT CENPT LIN37 SDC3 ATP6V0D1 CALCOCO1 IRF1 IFIT2
SDF2 SRP14 RAMP1 ABHD8 DYRK3 ZBP1 CLDN1 PEPD IFIT3 TMEM45A NDUFB4 CDKN2C VAT1 SUGP1 ZNF821 GPR153 SAP30L HSD17B14 GOLT1B ZNF646 FBXL12 KLF10 CCL4 SHARPIN KDM6B
ZFTRAF1 SAFB2 SMIM10L1 DNAI1 CD55 ISG20 TBCC UBE2A CATSPERH CERS4 RMC1 HLA-F MSX2 TXNL4B FAM53C TLE6 PPT1 CCP110 TBX3 FAM13B GABARAPL2 CCNE2 TXLNA TRIM21 ZNF205
IZUMO4 MUC13 TNFSF9 CDK11A WHRN S100A13 MAGEA9B ABHD3 RCE1 CHRNA10 MED9 TGFB3 UBQLN2 ALAS1 SENP2 YJU2B USB1 AMN SAMD14 PTP4A3 EIF5A2 RPL39L PANX1 ZNF688 PLPPR4
RNF103 CD37 IFI35 SERPINE1 IP6K1 ADGRD2 DERL2 STX4 FAM110A TSPAN6 TOP3B WDR62 DKKL1 SNIP1 TBPL1 SHFL RBM22 MYL6 CNNM4 IRF7 DAZL ZNF45 GABARAPL1 CTSL PIGT
HYOU1 RING1 ARMCX5-GPRASP2 PGRMC1 IST1 COG4 TEX14 CDKN2D PCDH8 MARCHF2 ERCC3 CDIP1 TBCCD1 CCDC71 DNAH17 IFT25 IL1B CDKN2B FAM117A BANP SETD1A SOX30 LRP10 LRPAP1 WFS1
PDGFA ZNF14 PAOX ICAM1 CHIC2 PDIA2 CD70 ZNF536 SNF8 TUBB6 FMNL1 SGTA KEAP1 TUT1 ABCA7 HBA1 FAM174B CHRNA9 BSDC1 ZNF415 CTSA ATG13 KLHL26 NOSIP SSTR3
SNRNP35 CCN2 TSPAN15 LCN1 KRT17 CLN3 JUN KLK1 IL6 MAP6D1 H1-2 SLC8B1 PPP2R5B DNALI1 CTAG2 PROZ STBD1 TKTL1 BAG1 ACADS MORN1 LHB KLHL21 DEDD MRPL49
FGFR4 CYP21A2 CHMP1B TWIST1 GSDMB ACTL6A BNIP3 NINJ1 RUSC2 TNFAIP8L2-SCNM1 TNF SLC52A1 FEN1 AIRIM OXSR1 PFKFB4 CLDN6 PSMD4 ARSA ERBB4 NCAPH2 TMEM94 CYB5R3 C6orf89 ASTE1
SLC25A44 VSX1 TUFT1 SMG8 G6PC2 SHC2 POU4F2 USP18 CRX H2AC6 PCYT1B ZNF267 HSPA1A PSMB10 ARVCF IL22RA1 FBXL8 TERF2 TOE1 ELSPBP1 DDA1 TKFC RTL8A AJAP1 MAPK7
WDTC1 NRTN ITM2B RNF11 ATG4B AGRP MBD1 BRF2 AP5Z1 RNF122 KLF13 GTF2B CD22 RGS16 ALG12 SQSTM1 CTSV MUC6 CYP24A1 PDE6D IL36G SNAPC2 ELAVL3 EXO5 H2BC3
FABP3 FURIN ASPHD1 SAP25 ULK1 BTG3 MEA1 PRSS22 HERC5 ISOC1 FBRS PIGQ SPSB3 SPINK1 ANKRD37 WIPI1 ZNF200 CCN3 CCL23 ZNG1A DNAI4 BTG1 ZC3H12A BBLN JUND
EGR4 UBXN6 VCX3A ADAMTSL2 RNASE12 LOC127933115 BABAM1 SF3B4 LSG1 PCDHGA11 OXCT2 SYCP1 KLF11 DLX2 F8A2 RTP4 BRDT CXXC4 OSGIN1 H2AC19 TCP11 RBP1 PLAAT2 MEPCE TMSB4Y
CSAD APOL1 CEBPE SERF1A SEPHS2 AMDHD2 SIGLEC1 TMEM140 AOPEP NR5A1 REM1 SMPDL3B MOGAT3 SDF2L1 PSME2 CHKB GP9 CEP76 IRF9 RAP1GAP ADGRE5 SEMA6C SDK2 NAP1L3 TMPRSS5
DDAH2 TOB1 DMPK ROM1 TCF15 REG1A SIL1 CDK2AP2 TIMELESS INPP5K UBE2Q1 COLEC12 LMF2 ISG15 FAIM OS9 GCC1 ZDHHC11B PKDREJ SH2D2A HCAR3 BCAS2 MORF4L2 DNAJC4 APOL6
FNDC11 CHAC1 ACACB ZNF212 MAF ABHD6 NEU2 CMTR1 STAMBP IER3 VRTN ZNF446 YIPF3 SLCO3A1 THAP7 RRAGC CDH22 PPP1R16B ACKR3 ADRA2B VPS33A VAPA NDUFB7 ALK CYTH2
NINL LGALS8 CRISP2 CYP11B2 ERO1B IL12RB2 PPP1R15A BRME1 GALNT6 LZTR1 STAG3 MAPKAPK5 GRAMD1C TJP3 DSN1 CCL8 RANBP3 MAFB MXI1 HSPA1B AGR2 TMC5 BTG2 H2BC11 PRKRIP1
LOC124907837 ASIC3 PPP4R3B GUSB SEMA6B INPP5J FST PDK2 FKBP1B FARP2 IFI30 VCPKMT HLA-G SCT TBC1D10C PLEKHS1 SARAF CHST5 RPGRIP1 RAB17 GALNS ADAP2 HOXD11 XAB2 RBM42
RTL8C HLA-B CITED2 REC8 OSR2 ADO DZANK1 BRD2 NFE2L1 PPCS SKIL ZNF345 ENTPD2 TUBAL3 TSGA10 ACD STARD3 CYP20A1 CENPS-CORT CDKN1C UFM1 DCAF15 N4BP1 PDCD1 RABEP2
VPS39 SLC49A3 CFB SPSB1 TLN2 EGFL6 MAGEB3 TAOK1 ISCU TNFAIP1 ARHGDIG SLC2A8 PAGE1 PI3 NPR1 ACTL7B KRT75 PSKH1 CTSF ZCCHC10 HAND2 GPR137B GSG1 KCTD17 LTA
TULP2 FAAP24 NCF2 MAGED4B IFI6 MAG MXRA5 LOC124905743 SHCBP1L GRN SLC26A1 WNT11 FAM110B DDX43 RTN3 GFRA2 DUX4 CIC CHD8 ZC2HC1C LZTS3 COX8A CROT AUP1 RECQL
GPATCH3 NACAD ETV7 DNAJB9 TPM1 CDKL3 GAGE8 RETREG2 DRC3 RSAD2 SLAMF1 MUL1 GTF2E1 PYHIN1 NGRN SGF29 H2BC5 GBA1 NGB DERL1 RNF113A CHST8 FAM50B ABCD1 TESK1
LCAT GPC4 PGCKA1 AMH IRS2 ICMT SNCA TOR1AIP2 ARL14 PIK3IP1 CANT1 LTB FICD NPFFR1 TCN2 VWA7 CLEC4M ADAR CACNA1C ZNF180 RBMY1J MAGEA8 SNTA1 S1PR2 SARM1
DHX38 ACTN4 ZMYND10 RPRM BMP2 ZNF79 DOC2B ECH1 PELO ENO2 OSGEP RND1 RERGL CYP26B1 GTF2F1 TBC1D17 WRNIP1 MYCL SPI1 DUSP10 MUC1 ARPP19 IER2 NFKB2 SP140L
NAA60 ANO2 STAT2 IER5 BTN2A1 LGALS9C PRKACG CXXC1 OCA2 KRT3 REX1BD TAF11 ARMCX3 RPN2 SMIM40 PPME1 ANKRD36C UBA1 HECTD3 CCDC93 CACNA1B FRS3 OCEL1 SIRT1 H2BC4
SUCO KANSL1 JPH3 APEX2 INSL6 GPR162 MAGEL2 GPR19 TRAFD1 RIPPLY3 BMP7 HTR2B SLC36A1 SLC7A8 TUSC2 GADD45A AIM2 RAB1B TNFSF10 MOSPD1 CFAP44 KIAA0040 TRIM36 E2F1 UNC93B1
RANBP10 ZBTB48 CDKN1B TOX4 MNT DCUN1D1 RNF34 LIMS2 HEXIM1 GNG5 COA7 SRP19 CYP4F11 SERPINI1 SIX6 CES1 INHBE TCEAL9 TRIM62 ATP4A MAGEA1 ULBP2 NUP62CL KLF4 RAD51AP1
HMX1 TAOK2 ICAM5 STON1-GTF2A1L ZXDA DIABLO ADAM2 AGBL2 ID3 TMEM184C ALOX5 ZSWIM8 PNPLA2 DENND2D PSORS1C1 REEP2 DDX27 TM7SF2 ADAP1 LINS1 GNLY CCNE1 PPFIA3 WNT4 ADAMTS12
OPLAH RNF32 IGFALS TRPM4 SEC14L4 LGALS7B LY6G5C DAPK3 CHP2 NPTX1 SLC19A3 SLC16A8 GPR132 IL13 SIRT4 APOA4 UCN CLCN7 LIN7B IRF3 NDN ALPK3 MSTO1 IFT70A COX6A1
INTS5 ZNF432 MBNL3 KRT16 H1-0 PRMT7 DEF8 RFC4 METTL17 CRNKL1 MEP1B AKAP4 ZNF500 LMTK1 ST8SIA5 RNASE7 ZXDB BEGAIN STAT1 FGF12 MON1B HOXC4 MUC2 CD83 KHDC4
SERTAD3 CCDC40 CARD14 EMC3 PLCH2 RNF186 CYTH4 CD300A BCL9 SLC9A2 KCND1 EFCAB6 CD2BP2 CYB5R2 PRR13 CYP11B1 NUDC HEBP1 NDE1 ACAD10 TCEAL2 GPER1 KLHL24 SLC50A1 CDK2
KISS1 BEST1 GSDMD NTAN1 ARL4D PLA2G4C RASL11B RNF19B CYP26A1 CHRNB2 PIP5K1C PEX16 GMPPA TDRD7 COL1A1 KCNK1 APOE EIF5 APBB3 CREM PRSS50 SLC9A5 NAALAD2 KIF26B NCDN
SOX3 PITX3 MSLN KBTBD4 CGRRF1 CORO1A TEAD3 BAK1 NDRG1 SPATA31C1 FOS LDB2 REG1B ATOSB TAF1C CASP9 DMBT1 GPATCH1 PLEKHO1 SLC25A23 CFAP45 PODNL1 ANXA9 NPAS1 NCSTN
PNOC CMKLR1 DOK2 TLR7 HSF4 SPEG FAM90A1 LTB4R RNF40 PAX3 PRR14 CHIA SLC30A3 RFWD3 TCIM ALDH1A2 HTN3 MAP4K1 INA CCS AGO3 ANO1 RANGAP1 MAGI2 DTL
FOSB PRDM12 LIF AQP7 NFKBIL1 MANF ZCCHC2 FUZ CPTP WFDC2 MAPK1IP1L TMEM132A OVGP1 CYB5R5 PRM2 CELF3 THTPA CACNA2D2 BCL7C ACAP1 NTN3 HMG20B ZFPM2 HSP90B1 ETV2
LCMT2 GPR137 PLEK GPR25 TWSG1 TOR1B IFI27 SLC10A3 NDST4 HCCS EHD1 PHTF1 KIAA0319 CYSLTR2 CATSPERB COQ10B RIOK3 BORCS8 FKBP8 HOXD12 LUC7L GDPD5 COMP CXCL8 ADAM7

Decreased expression (1000):
CRTAP, DDIT4, TM9SF3, ASCC3, PSMG1, PCBD1, MYC, C1QBP, MRPL12, MNAT1, ECD, TMEM109, TCERG1, CCNB2, LBR, TSEN2, UBE3C, SLC35F2, IARS1, MSMO1, PSRC1, ANAPC1, CDK7, ABCE1, PGM1,
GPHN, TRAP1, RPIA, DCTD, CPNE3, EPRS1, NHP2, EIF3E, PRKDC, GPD1L, CCNA2, PYCR1, ENOPH1, IDE, MPZL1, NUP205, PYGL, XPNPEP1, MMS19, COTL1, MSRA, DNM1L, ELOVL6, TMEM168, CLNS1A,
WAPL, NSMAF, CLTC, NAT10, MTREX, NARS2, GTF2E2, PDS5A, TGFBR2, ATP6V1D, DLGAP5, TIMM9, AARS1, PHKB, PLK1, NCK2, TOP2A, MAP3K5, MAP7, PARP1, SYNE2, RBM28, HMGCS1, CUL1, ALDH18A1,
SLC37A4, CSK, APPL1, CAB39, TFB1M, GPSM2, NME4, INPP4B, HEATR1, CD33, METRN, PRMT3, PUM2, ITGA10, NIT2, RUVBL1, TKT, MBNL1, SYPL1, EVL, COG5, SSBP1, MRPL3, TAC4, AXIN1,
RIOX2, SLK, NT5DC2, COASY, IARS2, HSD17B11, B4GAT1, GET1, EIF2B3, MAD2L1, RAD50, ANXA7, NOC3L, SQOR, CCSER2, COPS5, NBAS, IMPDH2, CCT6A, PHACTR2, MRPS33, GCSH, DERA, ACOD1, NPM3,
MTHFD1, DHX29, ARFGEF1, IBTK, THOC7, IPO7, COMMD10, RUVBL2, PPA1, TMEM33, PPARG, MTERF3, CSE1L, ABCC4, NUP43, THG1L, CUTC, IGFBP7, PTPN12, POT1, FBXO17, CDK6, DUS1L, DDX50, TBC1D5,
AK4, MEMO1, TRMT11, BACE2, SCARB1, FER, ASAP1, CNIH1, AVEN, ZFAND1, PPIP5K2, LYPLA1, NOL8, LDHD, VRK2, AURKA, CDC20, VWA8, PUS7, RSU1, NCAPD3, MCTS1, LSM6, CDCA3, EIF2D,
PRMT1, GALNT11, TMED10, PIBF1, RHOT1, ELAVL1, MAPK13, TOP2B, SLC25A13, TUBGCP4, NTAQ1, CHEK2, SLC2A4RG, FJX1, PRKAG2, WWC2, DPY19L4, EXOSC5, PFAS, UCHL5, DSG2, SLC25A2, XPOT, PCDHB11, TMEM243,
ELP4, LARP4B, GRB10, LRPPRC, NR3C1, BTAF1, C2CD2, THEM6, DDX46, FBXL5, SEPTIN7, RBMS3, PAXIP1, MELK, POLE2, SEPTIN9, SMARCC1, HACD3, MYOF, MRPS2, CLOCK, DHRS7, SKIC3, ENG, MKI67,
NEDD4, PFKP, CYFIP1, CCT7, TRIM44, AVL9, SREK1, PEX7, KIAA0586, IMPDH1, AP3B1, RDH11, ARHGAP10, SENP6, NLE1, ANKRD27, UCK2, ASPM, CKAP5, SNX5, KIF11, AIMP1, NUP37, NOL11, GLRA2,
DDX54, SCMH1, EFR3A, GSTO1, BOP1, CASK, RAD23B, RPS5, NELFB, GTF3C3, DNAJC24, TIMM23, SIRPG, GART, PDCD11, ACSL3, NUP133, HDDC2, YARS1, NTHL1, FBL, CRNN, ZMYM1, KIFBP, MRPS35,
POMK, CSTF3, SUMF2, EGFR, FLNB, CAPN7, PDSS1, MDN1, SPRY2, XPO1, FBXL4, TNIK, PPA2, USP3, MRPS27, COQ3, SMYD2, CDK4, NMD3, HMGA2, MTIF2, COX10, SETD3, BLVRA, KIF15,
SLIRP, DDX10, MGST2, CENPC, WDR43, NUP93, VPS54, CDCA4, DYNC1H1, PRKCH, SUCLG2, ADGRA3, WDR12, TTK, KYAT1, PDCD6IP, RAMP3, SNRPA, UBR5, MRPS16, SRMS, TNKS2, PMS1, ACO1, MAPK9,
IPO5, PMPCA, RBMX, PSTPIP2, FXYD5, APOO, OLA1, MAP3K4, GNAQ, ERC1, CLCC1, TPX2, SLC25A46, INSIG1, TARBP1, GSK3B, DCPS, RAP1GDS1, PAICS, SNUPN, MRPL58, EXOC2, NOTCH2, PIK3CB, ERO1A,
TTC27, OXSM, SERPINB1, EP400, ANXA1, BAG3, MRPL42, PPP1R26, IFNA13, NCALD, FAM171A1, PPM1F, HNRNPDL, GRSF1, CENPA, DLAT, ANKRD17, MGA, ACLY, MYCBP2, BCAT1, NOP16, CCNB1IP1, ITM2A, PUS1,
ACAA1, MAP4K4, LUC7L2, GOLGA4, NAA15, UTRN, SLC27A5, STN1, HGH1, MKRN2, MBTPS1, CCT4, SLC30A9, SCD, SETD5, FXN, SEC23IP, NSMCE4A, KYAT3, TATDN2, MBOAT2, BARX2, SLC25A32, DBF4, CCNC,
SEC24B, HMMR, SPTLC2, VPS26C, TIPARP, SRBD1, NNT, BRD7, EPHB2, LMNB1, CHD9, TLK2, SEC16A, ANKS1A, CCNB1, TRIB3, ERBIN, AK1, ERLIN1, TSKU, GMDS, AREL1, ENOSF1, REV3L, SUCLA2,
LYRM4, HSPD1, TBCA, APEH, GTF3C4, YAF2, WDR41, HMGN4, KPNA3, ANXA3, CAPN15, SMYD5, B4GALT6, VDAC1, AXL, PTPN3, THYN1, U2SURP, FKBP5, SPTLC1, ADGRA2, DARS1, IGF2BP2, GFPT1, SLC25A40,
ALG9, PITPNC1, SMC5, AKT1, ADAM15, REPIN1, ZNF260, AP2B1, INPP5F, MPHOSPH9, CCDC47, LRIG3, TBC1D4, HMGCR, KIF4A, IL18, CAND1, UCHL3, FBXL2, ABL1, OGFRL1, PDZD8, LMAN1, PALS2, CUEDC2,
SRP72, MLH3, SNRPD2, RPH3A, NAT9, EML4, ATP13A3, SLC25A12, ADAM10, GDI2, IPO4, AP1S1, NPR2, ZNF280D, BLMH, TULP4, UNC13D, CYREN, FCER1A, HNRNPA3, RPL18, ACTN1, NDUFA10, MRPL15, NAA35,
TRIM27, NCAPD2, TSPAN14, TCTN3, ECPAS, GTF2H5, HNRNPA2B1, TNPO3, FKBP1A, PTK2, GID4, SRPK1, DHCR7, CDC42BPB, GALE, SEMA4D, USP24, CAPN2, RAPGEFL1, IL16, PYDC1, SULT2B1, HAUS4, IL4R, DSE,
PPP3CB, F2R, SEC24C, TBC1D1, EIF2S1, RPL35, PRC1, CCNF, USP13, ACOX2, GALNT14, ATP5F1C, KIF20A, ZNF185, ATP5MJ, LRP6, SH3YL1, FCHSD2, VPS35, ZBTB11, G6PC3, FAM216A, PHF2, RSL24D1, PTPN9,
RB1, CENPF, TROAP, SSBP2, ARHGAP12, EIF3A, AGTPBP1, NCOR1, RDX, FOXJ3, PRPF8, MSN, RPS6KA3, TBL1XR1, PMP2, MTFR1, APBB2, GATAD1, MRPS7, HJURP, AUTS2, CYTL1, RRP12, UBE2E1, CLASP2,
PLXNA2, SMARCD2, CDKN3, CASC3, ADSL, EIF4EBP1, DDX56, PDCD2, UIMC1, PALS1, HSPB6, SH3TC1, NIPSNAP2, HPRT1, BRIX1, SERPINA2, RACGAP1, CTAGE8, EIF4E, TDP1, PTDSS1, URI1, CEP83, TAOK3, ZMIZ1,
SELL, DUS4L, WDR18, PUS7L, ZBTB16, POGK, ENTR1, AGK, NUDT3, WDR74, PHC2, RSAD1, MDH2, YES1, KANK1, PSMD14, RBL2, NPM1, CERS6, GIT2, JADE1, ARMH3, EIF3B, LRBA, GCFC2,
CTPS1, PBK, CPAP, PPM1H, CDC123, METTL8, NDUFS4, TMEM126B, FRYL, ALG8, CPSF6, MCCC2, TMEM131L, GRB14, PTK6, STUB1, STX6, NDST2, CEP170, CISD1, FASN, RPP40, ITGA4, LSM3, LRRC59,
SLC17A1, ZFC3H1, SLC3A1, ZNF783, PON2, RPP30, EHBP1, CD58, UGP2, PEAK1, CCNG1, ELOVL2, PCNX1, SLC35D2, CUL4B, PUM3, LDHA, MORC3, PCMT1, MRPL19, RBM6, ARL5A, SPARC, PRKAR2A, FOXO3,
RHOBTB3, PAK1IP1, LIMD1, ITGA6, SDHB, PRPF19, HIP1, SLC17A3, KIF2A, SNRPE, RRS1, ANP32E, RAI1, DCAF6, NDUFAF4, MAPKAP1, APIP, ANO10, LARS1, DNAJC15, UBA5, NME1, IGLL1, ZNF282, GALNT15,
SAE1, CRYBG1, ZBTB44, MED28, MRPL23, EREG, SMARCA4, SLC7A1, CTBP2, PIK3R1, NDUFB6, COMMD8, LRRC20, CHCHD3, TRIP13, INTS13, NRG2, NOTCH2NLB, PYGB, KRT18, KDM1A, NCAPG2, POLR3E, TUBGCP3, ATP11A,
MAN2A1, DDX1, PRKX, FLOT2, PPP1CB, SMAP1, TACC3, TMOD3, PLS1, POLR2M, SEC23A, FKTN, TNS2, KIF14, LSM7, ZMYND11, MCTP2, SET, PTCD3, AGO2, MLLT10, NPEPPS, UQCR10, DCXR, SYNGAP1,
MGLL, MCC, ACP3, CCDC91, PXMP4, PHB2, CENPE, PRRC2B, ANGPT1, LYZ, TOMM6, RTCB, ETFA, RACK1, HSDL2, AKAP11, CSGALNACT1, NSD2, MAST2, CLN6, LSM2, MTHFD2, ATG3, ENO1, EBNA1BP2,
ARPC1A, PUDP, PPRC1, PAFAH1B3, ASNS, INTS8, CWF19L1, TRH, CAMKMT, DEAF1, SIRPB1, PROSER1, POLR3B, NNMT, WDR1, MPST, FNDC3B, DAZAP1, CDK8, IFRD2, PAM16, PIGH, PTPN11, ZZZ3, CLIP1,
SF3A3, ZNF274, NUSAP1, GUF1, PITX1, BCAP29, STAT5B, BBX, SYNCRIP, GFRA1, CMPK1, EFEMP1, HNRNPUL2, PCDHB16, MTDH, IFT57, USPL1, TAF15, CCNI, ATXN7, RAC2, ABCF2, STEAP1, PSMD12, ENTPD6,
STAU2, SNRPG, TRDMT1, CYP51A1, GYG1, CHD1, LAS1L, MYO18A, EYA3, HDGFL3, LARP1, CAMK2G, GIN1, USP4, LAMC1, ZMYM2, SLC5A6, FASTKD3, TMEM165, SUSD6, HOXB9, STAP1, ACACA, AZIN2, HILPDA,
TASOR, MARK3, CLEC1A, SULT1B1, ZNF26, TMF1, FAF1, STX17, MED12, FIG4, DPYD, PER1, ACSM3, STOML2, SATB1, GNPAT, DNAJC7, BIRC5, SPOUT1, INTS14, RNF111, NDC1, UPF2, SLC5A7, TSC22D3,
POLR3D, CEP85, EIPR1, LETMD1, COPZ1, TTC28, HOXA5, PTER, PLSCR1, RWDD1, KCTD20, MED13L, BMPR1A, GNA13, KRT76, MBD5, ERH, NDUFB2, MPZL2, FBXO34, ATXN1, CD163L1, KIF20B, GAPVD1, ARAP3,
NCOA4, QRSL1, ROCK2, SORL1, GCN1, LAPTM5, UBE2NL, AGPAT5, DNAJC2, PKNOX2, ENC1, TMLHE, TBK1, SACS, RABEPK, ITGAE, PARVB, BAHCC1, HDAC2, NCOA3, ANXA2, KIF18A, ASH1L, TAF1D, CA8,
CTDSPL, TMED3, PDIA5, SIM2, CD302, DOCK10, ACADL, MED13, ARHGAP15, EPS8L2, DHTKD1, MYO10, CEP43, PRKCA, YLPM1, TSPYL1, DARS2, PRELID3A, AARSD1, TRAF3, RGS10, AHNAK, BORA, MRPL48, NGLY1,
PSMD1, DET1, DNAJB1, POMT1, DENND4C, SCAMP1, MDFIC, PTPN14, TCFL5, PIGO, NPDC1, HSD17B12, RMDN1, TWNK, MRPL11, HIPK2, USP14, FMNL3, PDZRN4, YME1L1, SRPX, NUP155, PEBP1, TBC1D2B, SLC1A4,
ARB2A, BICC1, NSA2, TMCC1, FASTKD2, RNGTT, IMMT, SNX19, MTMR2, AUH, GLB1L2, ZNF451, DPP8, HLA-DRB4, EXOC5, COL4A2, CAV2, RNF103-CHMP3, MKRN1, RIDA, PSMD5, ACY1, TPD52L1, LPGAT1, NAP1L1
